Organism: Homo sapiens
Source: Harmonizome dataset Tahoe Therapeutics Tahoe 100M Perturbation Atlas
Set type: drug perturbation
Association: gene-drug perturbation associations by differential expression of gene following drug perturbation
Measurement: gene expression by RNA-seq

Increased expression (100):
AKAP12, PTPRD, VCL, LGR5, DST, SLITRK6, ITPRID2, VMP1, PDE3A, LSAMP, LINGO2, PCBP3, FAM13A, PLAT, SYT1, ZBTB20, MEF2A, LRFN5, SIK2, VEGFA, RPTOR, STAT3, CRH, BPTF, NRG1,
REV3L, TPST1, PLPP1, TLE4, GBE1, ADAMTS1, PACS1, ZSWIM6, RAD51B, FMN1, ASCC3, PTPRM, CALD1, FNDC3A, ADGRB3, PDE4D, MACF1, STK38L, ST6GALNAC3, GLCCI1, COL4A5, ENPP2, SCN9A, PDE10A, PLCB1,
UBR5, B3GALT1, NFAT5, PTPRK, NPAS2, ANTXR1, TENT5A, SENP6, MBD5, NBEA, N4BP2L2, ASPH, LPP, KLHL13, TCF7L2, NPM1, RASSF8, PSD3, AKAP9, GREM2, BICD1, NREP, BNIP3, ATRNL1, AHR,
IGFBP3, SLIT2, IGFBP5, CACNA2D1, CNTN4, FLT1, CADM1, GOLGB1, RNF150, NALF1, BCAS3, MBTD1, SMYD3, SLC35F3, COL4A6, ARID5B, PLEKHA5, EXT1, TEAD1, TMF1, SLC38A2, TMTC2, ATXN1, PDLIM5, STXBP5

Decreased expression (100):
- DDX1 (DEAD-box helicase 1)
- IGF2 (insulin like growth factor 2)
- HSPA5 (heat shock protein family A (Hsp70) member 5)
- PTMA (prothymosin alpha)
- VIM (vimentin)
- LPIN1 (lipin 1)
- ACTG1 (actin gamma 1)
- RPL23 (ribosomal protein L23)
- LMNA (lamin A/C)
- COL1A1 (collagen type I alpha 1 chain)
- TRIB2 (tribbles pseudokinase 2)
- RPS24 (ribosomal protein S24)
- RPL38 (ribosomal protein L38)
- RPLP1 (ribosomal protein lateral stalk subunit P1)
- NAMPT (nicotinamide phosphoribosyltransferase)
- HSP90AA1 (heat shock protein 90 alpha family class A member 1)
- NPEPPS (aminopeptidase puromycin sensitive)
- TPT1 (tumor protein, translationally-controlled 1)
- NAP1L1 (nucleosome assembly protein 1 like 1)
- CCND1 (cyclin D1)
- KDM3A (lysine demethylase 3A)
- HELZ (helicase with zinc finger)
- SQSTM1 (sequestosome 1)
- COL3A1 (collagen type III alpha 1 chain)
- SCD (stearoyl-CoA desaturase)
- HSP90B1 (heat shock protein 90 beta family member 1)
- KPNB1 (karyopherin subunit beta 1)
- AP3B1 (adaptor related protein complex 3 subunit beta 1)
- MATR3 (matrin 3)
- EIF1 (eukaryotic translation initiation factor 1)
- RPL35A (ribosomal protein L35a)
- TRIO (trio Rho guanine nucleotide exchange factor)
- PTK2 (protein tyrosine kinase 2)
- TMSB10 (thymosin beta 10)
- NUCKS1 (nuclear casein kinase and cyclin dependent kinase substrate 1)
- AKT3 (AKT serine/threonine kinase 3)
- ANXA2 (annexin A2)
- RPL4 (ribosomal protein L4)
- DDX5 (DEAD-box helicase 5)
- VDAC1 (voltage dependent anion channel 1)
- HIF1A (hypoxia inducible factor 1 subunit alpha)
- USP3 (ubiquitin specific peptidase 3)
- ARF1 (ARF GTPase 1)
- RPLP0 (ribosomal protein lateral stalk subunit P0)
- ARID4B (AT-rich interaction domain 4B)
- ZMYM2 (zinc finger MYM-type containing 2)
- GNAS (GNAS complex locus)
- EEF2 (eukaryotic translation elongation factor 2)
- AOPEP (aminopeptidase O (putative))
- H3-3B (H3.3 histone B)
- HMGB2 (high mobility group box 2)
- HMGA1 (high mobility group AT-hook 1)
- FOXK2 (forkhead box K2)
- CLTC (clathrin heavy chain)
- WDR45B (WD repeat domain 45B)
- LMAN1 (lectin, mannose binding 1)
- MAP3K2 (mitogen-activated protein kinase kinase kinase 2)
- GARS1 (glycyl-tRNA synthetase 1)
- SEPTIN2 (septin 2)
- SPAG9 (sperm associated antigen 9)
- GOLGA4 (golgin A4)
- HNRNPH1 (heterogeneous nuclear ribonucleoprotein H1)
- UBE2O (ubiquitin conjugating enzyme E2 O)
- ZFAND3 (zinc finger AN1-type containing 3)
- MARCKS (myristoylated alanine rich protein kinase C substrate)
- IARS1 (isoleucyl-tRNA synthetase 1)
- SEPTIN9 (septin 9)
- IRF2BP2 (interferon regulatory factor 2 binding protein 2)
- SLC25A36 (solute carrier family 25 member 36)
- KMT2C (lysine methyltransferase 2C)
- SSBP2 (single stranded DNA binding protein 2)
- TNKS (tankyrase)
- OGA (O-GlcNAcase)
- HNRNPA2B1 (heterogeneous nuclear ribonucleoprotein A2/B1)
- PNRC1 (proline rich nuclear receptor coactivator 1)
- RPL34 (ribosomal protein L34)
- NME2 (NME/NM23 nucleoside diphosphate kinase 2)
- TAF1D (TATA-box binding protein associated factor, RNA polymerase I subunit D)
- S100A6 (S100 calcium binding protein A6)
- LOC112694756 (uncharaterized LOC112694756)
- RAD21 (RAD21 cohesin complex component)
- ANKRD10 (ankyrin repeat domain 10)
- NCOR1 (nuclear receptor corepressor 1)
- EIF3E (eukaryotic translation initiation factor 3 subunit E)
- SOS1 (SOS Ras/Rac guanine nucleotide exchange factor 1)
- FBXL20 (F-box and leucine rich repeat protein 20)
- CANX (calnexin)
- MARCHF6 (membrane associated ring-CH-type finger 6)
- IER3 (immediate early response 3)
- GAPDH (glyceraldehyde-3-phosphate dehydrogenase)
- CDC27 (cell division cycle 27)
- MAP4 (microtubule associated protein 4)
- CALU (calumenin)
- RPS27A (ribosomal protein S27a)
- ATXN2L (ataxin 2 like)
- CRABP2 (cellular retinoic acid binding protein 2)
- GNA13 (G protein subunit alpha 13)
- FTL (ferritin light chain)
- RPS21 (ribosomal protein S21)
- PPP2CA (protein phosphatase 2 catalytic subunit alpha)

Gene list: Bicalutamide_CHP-212
Bicalutamide perturbation in CHP-212 cell line (Tahoe Therapeutics)
